Gene set: Single-Cell Epigenomics Maps Continuous GSE96772 2
Species: Homo sapiens
Database: Enrichr library RNAseq Automatic GEO Signatures Human
Study: GSE96772
Set type: genes differentially expressed between conditions of a GEO RNA-seq study

Up-regulated or higher (250):
RAB9A, FKBP15, BST2, RGPD6, RP11-460E7.8, PSAP, COLGALT1, ACTB, B3GNT7, MATN2, ZNF664, PLD4, CD101, PTPN6, ZBTB33, KCNC3, POU2F2, AHNAK, ABI2, UBALD2, CCDC69, SLC8A1, GPRIN3, SLC31A1, BTBD2,
ECH1, NSF, PRICKLE3, TP53I11, SETD4, KNOP1, CNPPD1, BHLHE40, PLIN3, ZNF143, CRYBG1, MEF2D, CD300LB, CXCL9, BCAT1, TOP2A, FBXL14, SFMBT2, PDE4DIP, DTX4, CERK, H2AC6, SERPINB8, IGSF6, BIN3,
CCR2, GPSM3, VPS28, HLA-E, RAB1B, SGK1, FOSB, YIPF3, NREP, CTSS, TRIM35, UBP1, PI4K2A, DBI, TIMP2, SFT2D2, KIAA0930, RP11-468E2.2, TPRN, ACAD8, LTBP4, PROCA1, MRAS, GPR183, NBEAL2,
MICAL1, CABLES2, LRP10, ESYT1, ZFP36, GOLGA8N, FCGRT, OSGEP, STAT1, PTPN1, CD180, SPECC1, RP11-848G14.5, FXYD5, CCM2, TTC8, JADE2, NKG7, ZFHX3, ANXA2, KIF21B, SGSM2, NCAPD2, CD302, DDIT4,
ITM2C, PASK, NDRG2, EIF5A, VIM, RBM47, SMPD1, PTPN23, MTMR7, PPP1R11, EIF3CL, WDR77, E2F8, CCNF, PLK1, EIF4EBP2, EPHX1, STX11, CHST2, LPXN, PIK3AP1, ZNF512B, STXBP2, PKN3, PRXL2B,
MUS81, ABHD2, ZCCHC24, NAGA, RUNX2, RNASE6, ITGAM, STX10, ALOX5AP, FGL2, CORO7-PAM16, MPEG1, COPA, CDC25B, FBXW11, ZYX, CREBBP, TPD52L1, EGR1, PGAM5, SLC35F6, CHMP7, SIRPB2, GRN, STIMATE-MUSTN1,
RABGGTA, IRF8, CIT, SCAMP2, ITGAL, LY86, PPP1CA, REPIN1, DOCK10, TPX2, ARL6IP1, JAML, DSE, NAIP, TP53INP2, CYBB, PLXDC2, FLNA, HIPK3, TYROBP, ADGRA2, HMGN1, ZNF784, CST3, KLHDC7B,
ATF1, FDX2, SGF29, IL17RA, ADAM15, ITFG2, ENDOG, LOXL3, BCL6, IL6R, CACNA2D3, NSUN5, CDS2, CCT3, RHOB, SAMHD1, MS4A6A, MED26, IL4R, PSMB6, SEL1L3, LYZ, NNT, PTPRJ, TIFAB,
PPT1, S100A9, SFXN3, PMF1, PGAM1, POLR1G, HLA-DRB1, ARHGAP1, GASK1B, KCTD12, KCNA3, HNRNPF, B4GALT7, ANKHD1-EIF4EBP3, GFOD2, TNFSF12, RUNX1, HLA-DRA, RP11-424C20.2, ZNF586, AP5S1, CD74, NLRP3, CRTC3, KCNE5,
AHCYL1, CCDC106, ITGB7, B3GALNT2, TAPBP, ARHGAP26, PLP2, RIMBP3, TFR2, LILRB4, NAPSB, CSF2RB, CSF1R, STAT2, GM2A, MTMR12, THEMIS2, CIRBP, FAM174C, CD37, P2RY2, TMEM39B, QKI, IRAK1, AFF3

Down-regulated or lower (250):
METTL22, STK35, MRPL35, RRP9, SCD, KANSL2, CTPS2, USP5, RP11-111K18.1, CLCC1, YJEFN3, RABL2A, CPA3, BEX1, TCF7L2, CORO2A, RPL6, ZCCHC18, MT-ND2, MTND2P28, NOLC1, SLC2A11, TCF7, BTBD6, PLXNB1,
ANPEP, MT-ATP6, CD24, MT-ND5, SOS1, CTD-2583A14.11, SYNRG, MAU2, MTRNR2L10, RGPD5, IGLL1, FPR2, CLPTM1L, BUD23, RPF1, GPATCH4, LEF1, GOLGA4, RPS25, SPIRE1, ARPIN-AP3S2, SUOX, MTCO1P2, PRDM11, KLHDC8B,
CASK, MTRNR2L11, TMEM185A, RPL37, CTD-2192J16.20, DNAH1, CLDND1, POU2AF1, RNF152, NUCLEOLIN, PRDM2, WAC, MTMR9, TRIM4, EVC, GAA, AC003006.7, TAOK3, MYC, SPOUT1, OAS3, RSL24D1P8, RBM14-RBM4, SYNJ2BP-COX16, PDIA3,
CST7, C8orf33, HCFC2, EBLN2, RSF1, CLN6, TNFAIP1, DPM3, RPGR, NUTM2A, EIF2AK3, FANCM, TRIM6, GALNT4, NIPA1, RP11-468E2.6, MTRNR2L1, HOXA6, PKN1, TMEM14C, NPIPA1, LTB, MSRB1, RAB7B, ALAS1,
SLC45A3, IP6K2, RBM25, RNASE3, LY6G5B, PI4KB, HIF1A, GPA33, ZNF276, FNBP4, EIF3A, SNTB1, GTF3A, SLC41A3, ERG, PITPNM2, ZKSCAN2, RYK, CHTF8, PRX, ELP5, MME, RSL1D1, MTCO1P12, PKD1P1,
GATA2, SEC61B, AADAT, ANKHD1, BMAL2, RPTOR, ABTB2, WRN, KPNA3, COMMD5, CTD-2339M3.1, FAM43A, ANXA1, PRKAB1, GMPPB, MTND4P12, SRR, HLF, EBF1, MT-CYB, SLC35H1, CD22, SPACA6, MTDH, RPL14,
BACE2, MT-ATP8, MT-ND4L, FNBP1, MYO18A, MT-CO1, TSPOAP1, SLC25A51, FNDC3B, CDK12, DLG5, GALNT14, HSPA5, SETD5, DENND2B, RNF169, KIAA1549, PLEKHA5, NKTR, NIPBL, TNPO3, GOLGA8A, KLHL3, PLA2G4B, DPPA4,
AP2A2, TP53INP1, GRAP, HS6ST1, MTRNR2L8, ELANE, NDUFB3, CD96, MT-ND3, MAP7, AGAP3, ZFTA, TGIF1, IRF4, DEPP1, LARP1, BEND5, MT-ND1, MOGS, MAP3K1, C8orf44, BCOR, CHD5, RP11-619A10.1, PRKRIP1,
ETV6, AKAP8, AKAP12, CTD-2021K4.1, ZNF850, MT1X, CALR, GLCCI1, MYB, PAX5, AK9, MT-ND6, RPS15A, MT-ND4, GADD45B, PKD1P6, PEAK1, ALG10, MPIG6B, HSPE1, PRDM15, IRF3, PSMD6, HYCC1, TMEM254,
KDM6B, MTND1P23, CC2D1B, SAXO6, MTCO3P12, WFS1, ANAPC2, EIF5B, LINC01347, AC105052.1, AFF2, SH3BGRL2, AFG3L1P, PRKY, GGTA1P, ZCCHC17, FDX1, MTATP6P1, PPCDC, MINDY4, RPS24, CYP2D7, GNA15, MTRNR2L6, MT-CO2
